Organism: Homo sapiens
Source: Harmonizome dataset Tahoe Therapeutics Tahoe 100M Perturbation Atlas
Set type: drug perturbation
Association: gene-drug perturbation associations by differential expression of gene following drug perturbation
Measurement: gene expression by RNA-seq

Increased expression (100):
- GPC6 (glypican 6)
- PITPNC1 (phosphatidylinositol transfer protein cytoplasmic 1)
- MT2A (metallothionein 2A)
- EGR1 (early growth response 1)
- ACTG1 (actin gamma 1)
- CD109 (CD109 molecule)
- NPAS2 (neuronal PAS domain protein 2)
- POLR2A (RNA polymerase II subunit A)
- RUNX1 (RUNX family transcription factor 1)
- IFRD1 (interferon related developmental regulator 1)
- HILPDA (hypoxia inducible lipid droplet associated)
- TIMP3 (TIMP metallopeptidase inhibitor 3)
- FN1 (fibronectin 1)
- FMNL2 (formin like 2)
- HLA-B (major histocompatibility complex, class I, B)
- BACE2 (beta-secretase 2)
- PFKFB4 (6-phosphofructo-2-kinase/fructose-2,6-biphosphatase 4)
- WSB1 (WD repeat and SOCS box containing 1)
- IMMP2L (inner mitochondrial membrane peptidase subunit 2)
- HIVEP3 (HIVEP zinc finger 3)
- JUN (Jun proto-oncogene, AP-1 transcription factor subunit)
- MCL1 (MCL1 apoptosis regulator, BCL2 family member)
- ADM (adrenomedullin)
- ITPR1 (inositol 1,4,5-trisphosphate receptor type 1)
- NAV2 (neuron navigator 2)
- PABPC1 (poly(A) binding protein cytoplasmic 1)
- ATP2B4 (ATPase plasma membrane Ca2+ transporting 4)
- PARVB (parvin beta)
- ENO1 (enolase 1)
- MRPS6 (mitochondrial ribosomal protein S6)
- GAPDH (glyceraldehyde-3-phosphate dehydrogenase)
- NDRG1 (N-myc downstream regulated 1)
- P4HB (prolyl 4-hydroxylase subunit beta)
- RABGEF1 (RAB guanine nucleotide exchange factor 1)
- MYO1E (myosin IE)
- LOC112694756 (uncharaterized LOC112694756)
- HSP90AA1 (heat shock protein 90 alpha family class A member 1)
- LOC102724023 (glutamine amidotransferase class 1 domain containing 3B)
- CTTNBP2 (cortactin binding protein 2)
- NAV1 (neuron navigator 1)
- SLC2A3 (solute carrier family 2 member 3)
- APLP2 (amyloid beta precursor like protein 2)
- ZNF638 (zinc finger protein 638)
- FOS (Fos proto-oncogene, AP-1 transcription factor subunit)
- KDM5B (lysine demethylase 5B)
- MT1X (metallothionein 1X)
- CABIN1 (calcineurin binding protein 1)
- CD74 (CD74 molecule)
- ITGB8 (integrin subunit beta 8)
- CLMN (calmin)
- FOSB (FosB proto-oncogene, AP-1 transcription factor subunit)
- CEMIP2 (cell migration inducing hyaluronidase 2)
- BHLHE40 (basic helix-loop-helix family member e40)
- KIRREL1 (kirre like nephrin family adhesion molecule 1)
- LPP (LIM domain containing preferred translocation partner in lipoma)
- STAT3 (signal transducer and activator of transcription 3)
- SETBP1 (SET binding protein 1)
- GANAB (glucosidase II alpha subunit)
- ABL2 (ABL proto-oncogene 2, non-receptor tyrosine kinase)
- ANKRD12 (ankyrin repeat domain 12)
- RCAN1 (regulator of calcineurin 1)
- CSNK1E (casein kinase 1 epsilon)
- PALM2AKAP2 (PALM2 and AKAP2 fusion)
- STRIP2 (striatin interacting protein 2)
- ITGA3 (integrin subunit alpha 3)
- KTN1 (kinectin 1)
- SRRM2 (serine/arginine repetitive matrix 2)
- LMNA (lamin A/C)
- NEDD4L (NEDD4 like E3 ubiquitin protein ligase)
- AFDN (afadin, adherens junction formation factor)
- TPT1 (tumor protein, translationally-controlled 1)
- SEMA4B (semaphorin 4B)
- RNASE12 (ribonuclease A family member 12 (inactive))
- HLA-A (major histocompatibility complex, class I, A)
- RPL28 (ribosomal protein L28)
- ZMIZ1 (zinc finger MIZ-type containing 1)
- HSPG2 (heparan sulfate proteoglycan 2)
- RAD51B (RAD51 paralog B)
- ARFGEF3 (ARFGEF family member 3)
- ACTN1 (actinin alpha 1)
- DNAJB1 (DnaJ heat shock protein family (Hsp40) member B1)
- PACS1 (phosphofurin acidic cluster sorting protein 1)
- SSBP3 (single stranded DNA binding protein 3)
- USP37 (ubiquitin specific peptidase 37)
- MIDEAS (mitotic deacetylase associated SANT domain protein)
- RPS12 (ribosomal protein S12)
- NIBAN2 (niban apoptosis regulator 2)
- SEPTIN9 (septin 9)
- RPL37A (ribosomal protein L37a)
- TRIO (trio Rho guanine nucleotide exchange factor)
- EFR3B (EFR3 homolog B)
- PDLIM5 (PDZ and LIM domain 5)
- CPED1 (cadherin like and PC-esterase domain containing 1)
- RPS8 (ribosomal protein S8)
- FLNB (filamin B)
- RPL27 (ribosomal protein L27)
- PRKRIP1 (PRKR interacting protein 1)
- PTPRG (protein tyrosine phosphatase receptor type G)
- ACTN4 (actinin alpha 4)
- FRMD4A (FERM domain containing 4A)

Decreased expression (100):
HSPA5 HSP90B1 SERPINE2 HIF1A NAMPT MDM2 PDIA4 ASPH ACSL3 CENPF DCT FMN1 VGF TMEM123 CANX HSP90AB1 PHF21A NPM1 YWHAZ PDIA3 KMT2E CDC73 CPEB2 CTNNA1 UBR5
AHNAK A2M SNTB1 CALR CALD1 TNFRSF19 AHR PGK1 LUC7L2 TAX1BP1 MKLN1 RO60 MATR3 LAMB1 CALM2 HNRNPU BPNT2 CAPRIN1 TRIM2 IGFBP5 TMEM178B ERO1A EGLN1 TAC4 ZC3H11A
ARFGEF2 RBPJ IL6ST AFF4 IGFBP7 B4GALT5 ARHGAP5 PNRC1 CLTC PI15 AKAP12 ITGB3 TNNC1 PIAS2 STAU1 SMG1 LAMP2 PACSIN2 EIF4G2 AKAP9 SPTBN1 SLC25A36 HNRNPA2B1 NUP58 GDF15
TMSB10 RNF145 GARS1 RBMS3 TKT BBX PJA2 CD63 XPO1 MAML3 PDE10A MKI67 GBE1 DSTYK MYO10 GOLGA4 EIF3E COG5 NBAS ACTR2 OGA DNAJC3 CLINT1 AK4 PKM

Gene list: Cysteamine (hydrochloride)_C32
Cysteamine (hydrochloride) perturbation in C32 cell line (Tahoe Therapeutics)
